Organism: Homo sapiens
Source: Enrichr library Diabetes Perturbations GEO 2022
Set type: genes differentially expressed in disease samples or models against controls
Resource: https://appyters.maayanlab.cloud/#/Gene_Expression_T2D_Signatures

Up-regulated or higher (180):
A1BG, ABCG4, ACSBG1, ADAM23, ADGRF2P, ADGRF4, ADORA2B, AIM2, AJAP1, ASXL3, B9D1, BAIAP2L2, BBS10, BDH2, BEND4, BMPR1B, BST2, CCDC126, CCR3, CCT6B, CD28, CDC25C, CDC7, CDKL1, CGN,
CHAC1, CHD5, CILP2, CLEC12B, CLIC6, CMA1, COL4A6, CORIN, COX4I2, CRTAC1, CTTNBP2, CXCL16, DACT2, DGKB, DIMT1, DKK3, DLK1, DNASE1, DZANK1, ELF3, EN2, ENKUR, EPS8L1, FAM169A, FAM216A,
FBXO24, FOS, FOXD3, GABRA1, GABRA3, GALNT2, GINS2, GNB3, GNG3, GPRIN3, GSAP, GULP1, GYS2, HHIP, HOXA1, HOXB4, HTR7, HTRA4, IGFLR1, IKBKE, IKZF4, IL18, IL4, INHBA, IZUMO4,
KCNAB1, KCNF1, KCNJ3, KCNT1, KERA, LAMC3, LAX1, LEP, LPAR3, LPAR4, LRCH2, LRFN5, LRRC36, LRRC55, LRRC75B, MAG, MAGEE1, MAL, MASP2, MC5R, MCTP1, MED12L, MFAP4, MGAT3, MOXD1,
MSH5, MSX1, MYCL, NFKBIE, NLGN1, NNAT, NPL, NPNT, NRN1L, NTM, ODC1, OXTR, P2RY14, PARD6A, PARD6G, PCDHB13, PCDHGA4, PCSK1, PFKFB3, PGPEP1L, PIM1, PIR, PIWIL4, PLA2G2D, PLA2G4A,
PLEKHN1, PLET1, PLK3, PNRC1, PPM1E, PRAM1, PRRT1, PTCHD1, PTPRE, PTPRZ1, RAB37, RBM46, RNASE13, RNF152, RPS12, RTP4, SACK1D, SAMD10, SDS, SEMA3D, SEMA3E, SEMA5B, SERPIND1, SFMBT2, SH3GL2,
SIX6, SLC15A2, SLC16A12, SLC35G2, SLC43A1, SLC7A13, SNX22, SP110, STAB2, STAC, STK26, STK32A, TBX5, TENM1, TMEM26, TMEM265, TMEM97, TMIGD1, TMPRSS11A, TNFRSF19, TPH1, TPX2, TRHR, TRIM63, TSTD1,
USP44, WIF1, ZBTB8B, ZFP37, ZFYVE28

Down-regulated or lower (202):
ABCC2, ABCC3, ACHE, ADAMTS18, ADIG, ADORA1, AHNAK2, ANKRD36, APOL6, ARHGAP36, ARL11, ATP6V0D2, CCDC138, CCL2, CD3E, CDA, CDCA7L, CDH22, CDHR3, CDKN1A, CDKN2B, CEP126, CGREF1, CHRNA1, CHRND,
CHRNE, CHRNG, CIMAP1D, CITED1, CLSTN3, CRABP2, CRYBB1, DDAH1, DMP1, DNAH10, DNAJC5G, DNTT, DOK5, DPF1, DSCC1, DUSP5, ENDOG, ERC2, EXOC3L2, F2RL1, F7, FAM110A, FAT2, FAT3, FAU,
FBXL13, FBXL22, FKBP11, FRRS1L, FRS3, G0S2, GABRG3, GAL3ST3, GAL3ST4, GCK, GJA3, GLIS1, GLRA3, GPR156, GPR179, GPR20, GRB14, GRIA2, GRIN3B, HCLS1, HDHD3, HOMER2, HP, HS6ST2, HSD3B7,
ID4, IGFBP5, INSR, JMJD7, KCND2, KCNH2, KCNJ13, KCNK1, KCNMB1, KIF22, KIF26B, KIF5C, KLHL14, KLK14, KRT222, KRT8, LCN2, LENEP, LGALS3, LIN28A, LPAR2, LRRC52, LRTM1, LRTM2, LY6G6D,
MAFB, MAP6D1, MB, MDFI, MDGA1, MEI4, MELK, MFHAS1, MIS18BP1, MLPH, MPP3, MSLN, MSMP, MT3, MT4, MTUS2, MUC1, MYBPH, MYH7, MYL2, MYOD1, MYRFL, MZF1, NCAM1, NHS,
NLRP10, NOTUM, NRTN, NUDT8, NUP62CL, OSTN, OTOG, PAQR7, PCLO, PCNX2, PHYHIP, PIK3C2G, PIRT, PITX3, PLCL1, PLEKHD1, PNMT, PNPLA3, POLQ, POU2AF1, POU2F3, PPP1R3C, PRKCD, PROM2, PRUNE2,
RAB3C, RAD51B, RANBP17, RAPGEFL1, RASGEF1B, RASSF6, REEP2, ROMO1, RRAD, SAPCD1, SCN3B, SCO2, SCX, SERPINE1, SLC17A7, SLC22A12, SLC25A13, SLC30A3, SLC6A4, SLC9A3, SLCO4A1, SMC1B, SOX11, SPDL1, SPSB4,
SSTR3, STK36, SV2B, TAL2, TDRD9, TGM4, TIMP1, TIPE3, TM6SF2, TMEM25, TMEM37, TMEM53, TMEM82, TNFRSF11B, TNNC1, TNNI1, TNNT1, TNNT2, TRIM67, TTC9, UBE2QL1, UCHL1, UHRF1, UQCC5, UTS2B,
VSIG4, ZP2

Gene set: GSE149662 IRMOE Mm Muscle
Study: GSE149662
